Gene list: 24hr nitrofurantoin
Species: Rattus norvegicus
Database: Enrichr library TG GATES 2020
Set type: genes differentially expressed in rat or human cells and tissues after a compound
Resource: https://toxico.nibiohn.go.jp/english/

Genes (346):
Abcb1a, Abcb9, Abcc2, Abcc3, Acaca, Acadsb, Ackr4, Acly, Acot12, Acot2, Acot4, Acsl3, Acsm2, Acsm3, Adamtsl4, Adipor2, Adora2b, Agpat2, Aig1, Akr1c3, Aldh1a1, Aldh1b1, Aldh5a1, ALDR5, Alyref,
AMD2, Amigo3, Arhgef3, Arrdc3, Asf1b, Atad2, Atg10, Aurka, Aurkb, Azin1, Blm, Bub1, Ca2, Ca3, Cabcoco1, Cbx5, Ccdc66, Ccna2, Ccnb1, Ccnb2, Ccnd1, Ccne2, Cd14, Cd5l, Cdc20,
Cdca2, Cdca3, Cdca5l1, Cdkn3, Cdt1, Cenpk, Cenpl, Cenpn, Cgn, Chaf1a, Chek1, Chodl, Chpt1, Cited2, Cks2, Cldn10, Colq, Cmss1, Cmtm6, Copg1, Cpt2, Crat, Creld2, Crem, Csrp1,
Cstf2, Cstf3, Cyp1a1, Cyp1a2, Cyp27a1, Cyp2j4, Cyp4a1, Cyp4a3, Cyp4a8, Cyp8b1, Dbi, Dctpp1, Decr1, Depdc1, Dhx58, Dnajb11, Dnajc9, Dnmt1, Dscc1, Dsn1, Dtl, Dtymk, Ech1, Eci1, Ect2,
Eif4ebp3, Elovl5, Elovl6, Enc1, Epb41, Eri2, Erp29, Erp44, Esco2, Esm1, Ezh2, Fabp2, Fabp5, Fads1, Fads2, Fam3c, Fancb, Fasn, Fen1, Fmo2, Fmo5, Gabarapl1, Gas5, Gbp7, Gck,
Gde1, Gins1, Gins4, Glod5, Glrx, Glt1d1, Glt8d1, Glyatl2, Gmnn, Gmppb, Gpr19, Gpt, Gramd4, Gsta3, Gstp1, Gucy1b2, Gulo, H6pd, Hat1, Hdac2, Hes1, Hes6, Hexb, Hey1, Hmmr,
Hnrnpa1, Hpf1, Hsdl2, Hspa13, Hspa14, Hyou1, Ifi27l2a, Igf2bp3, Igfals, Il6st, Irs2, Islr, Jpt2, Kank2, Kcnj15, Kif11, Kif20b, Kif22, Kifc1, Larp4b, Lcmt1, Cdk1, Lgals1, Lgals9, Lima1,
Lin9, Lmnb1, LOC100910237, LOC102546420, LOC102549726, LOC102552369, LOC501038, Lrif1, Lrp3, Mad2l1, MCHM2, Mcm3, Mcm4, Mcm5, Mcm6, Mcm7, Mcm8, Mcpt1, METTL7A1, Mfsd2a, Mgme1, Mgp, Mid1ip1, Mis18a, Mki67,
Mllt3, Mms22l, Mnd1, Mt2, Mybl1, Nbn, Ncaph, Ndst1, Nfyb, Nherf1, Nim1k, Nlk, Nmi, Nr1i3, Nrbp2, Nrep, Nsmce3, Nsun4, Nudcd1, Nuf2, Nup205, Nusap1, Orc6, Paqr9, Parp14,
Pbk, Pclaf, Pcna, Pcp4l1, Pdcd4, Pdk4, Pdlim1, Pex11a, Pgpep1, Pink1, Pklr, Pla2g12a, Plk4, Pls1, Pnpla3, Pola1, Pold1, Pold2, Pole2, Polg2, Rpa2, Ppcs, Ppil1, Ppil3, Ppm1k,
Prc1, Prcd, Prpf38a, Psip1, Pspc1, Ptprf, Pycr2, Pygl, Pyroxd2, R3hdm2, Rab30, Racgap1, Rad18, Rbl1, Rcan1, Retreg1, Rfc2, Rfc3, Rfc4, Rpa1, Rps6ka5, Rrm1, Rufy3, Scd, Scfd1,
Scly, Scn1b, Sec22b, Sec23b, Sec61a1, Sectm1b, Shcbp1, Siva1, Slbp, Slc13a4, Slc22a5, Slc2a5, Slc34a2, Slc38a3, Ca1, Slc4a4, Slco1a6, Smc2, Smc4, Smoc1, Snrpa, Spc24, Spc25, Spink1, Srp54a,
Srpx, Stac3, Sun2, Synpo, Tagln, Tbl1x, Tcf19, Tef, Terf1, Thnsl1, Thrsp, Timeless, Tkfc, Tmbim7, Tmem106b, Tmem144, Tmem64, Tnfrsf9, Tom1l2, Top2a, Topbp1, Trib3, Trpc2, Tsc22d1, Ttk,
Tubb5, Tusc3, Tyms, Uba7, Ube2c, Ube2l6, Ube2t, Uhrf1, Usp1, Utp6, Veph1, Vnn1, Wee1, Wfdc21, Wsb1, Zfand5, Zfp367, Zfp933, Zfp958l1, ZNF182, Zwilch
